Organism: Homo sapiens
Source: Enrichr library LINCS L1000 Chem Pert
Set type: genes differentially expressed after treatment with a drug or compound
Resource: https://clue.io/

Up-regulated or higher (15):
KCTD12, DHRS2, SPINK1, NEFH, CRLF1, TLR4, AIM2, ENPP2, ADIRF, PSMB9, ITM2A, CCL5, SYNM, VAMP1, TSPAN8

Down-regulated or lower (13):
SPRR1A, APOD, CYTL1, DDX3Y, SPRR1B, NETO2, EIF5, NRIP1, TM4SF1, CD58, COL10A1, SGK1, NUSAP1

Gene list: LJP005 BT20 3H-HG-5-113-01-10
